# Mitomycin C-1.7 mg/kg in Saline-Rat-Spleen-1d

Organism: Rattus norvegicus
Source: Enrichr library DrugMatrix
Set type: genes differentially expressed in rat or human cells and tissues after a compound
Resource: https://ntp.niehs.nih.gov/drugmatrix/

Up-regulated or higher (306):
Isyna1, Pank4, Ppan, Atp5mc3, Fcgr3a, Fbxl5, Rpl10, Dennd4b, Msl2, Srm, Mbd3, Cox14, Rpl6, Pfdn1, Psmb3, Hip1r, Asxl1, Cuta, Git2, Cenatac, Terf2ip, Rere, Mesd, Ypel3, Rassf5,
Itm2c, Mvk, Psma2, Rps3a, Snw1, Dusp2, Slpi, Cd40, LOC100910973, Bms1, Rraga, Psmb7, Ncln, Psme1, Gpsm3, Cd53, Cd63, Atp6v1h, Ppp1ca, Mgat3, Rpl23, Sae1, Rpl21, Puf60, Rpl10a,
Fnbp4, Nlgn2, Maf1, Usp5, Atp5mc2, Npm1, Selenow, Eln, Psmd3, Spcs3, Ctss, Bloc1s2, Fermt3, Cisd1, Map4k2, Cops9, Psmb9, Polr2c, Atp13a1, Ndufb8, Rtl8a, Pmvk, Ostf1, Irf1, Sdf2l1,
Prdx1, Septin4, Cdc42, Strn4, Trim28, Idh3g, Osbpl9, Mrpl17, Zcchc7, Zfx, Tmem222, Dapk1, Prkd2, Ep300, Psmb10, Macroh2a1, Fcna, Psmc4, Ythdf3, Icam2, ARD1, Gstt3, Tgfbr1, Tacr1, Ppp1r12c,
Npc2, Rps6, Gstp1, Hmgn3, Fmnl1, Lck, Pnrc1, Dus1l, Tnip1, Inhbe, Pnrc2, Eva1b, Ccdc12, Hmga2, Uso1, Arhgdib, Rhog, Cybc1, Rpl12, Apoe, Med1, Pola2, Pold4, Reps1, RT1-DMa,
Ngdn, Dmac1, Usp3, Stk10, Polr1h, Adprs, Chd4, Erp29, Vcam1, Shank3, Shisa5, Use1, Tyrobp, Pnp, Dpp7, Sub1, Il16, Cd5, Txnip, Sp140, Limd2, Sptbn1, LOC366772, Mat2b, Rasa3,
Dnpep, Tbca, Nudt16l1, Smad5, Aif1, Kmt5c, Ldha, Rfx7, Arhgap45, G0s2, Pecr, Lamp1, Ggh, Ube2z, Il2rg, Ccdc47, LOC120101643, Dnase1l3, LOC312678, Tmem223, Zfp410, Kcna2, Cnpy3, Pttg1ip, Atp6v1c1,
Hck, Lsp1, Syk, Tmem50a, Itgb2, Scn4a, Pgap6, Wipf1, Pik3cd, Rpl39, RGD1561181, Sft2d1, Rab29, Tln1, Snx5, Ppp4r3a, Plcg1, Cp, Smpd1, Chd3, Rps15, Cops4, Etnk1, Hrg, Dazap1,
Copz1, Ints13, Bri3, Pgghg, C1h11orf58, Slc45a3, Eif3g, Kansl2, Cxcl10, Ercc3, Rarres2, Cox7a2l, Clu, Sf3b2, Cnp, Ubr4, Rad23b, Acp5, Akr1a1, Clic2, Faap24, Gga3, Pklr, Ibsp, Smim29,
Sparc, C18h18orf32, Tuba1b, Ly86, Mmp2, Numa1, Jak3, Tbc1d2b, Arap1, Uhrf2, Nap1l4, Stat2, Alpk3, Lat, Ptp4a3, Gpnmb, Vps29, Psma6, Serf2, LOC685020, Cotl1, Sumo3, Mfge8, Banf1, Capn15,
C20h6orf136, Phlda3, Copb2, Rps19, Fuca1, Nptxr, C1qc, Ppp1r18, Dock8, Prex1, Rfc1, Ltbp4, Ttyh3, Ndufaf8, Myh9, Gnb1, Cyb561a3, Cdipt, Degs1, Lrp1, Nedd4, Selenop, Entrep3, Btf3, Psmc2,
Ndufs7, Dlgap4, Anapc11, Taldo1, Sert1, Atp5f1c, Septin1, C1qb, Flna, Zfp219, Ptcd3, Coa5, Sdhb, Kmt2b, Acta2, Calm2, Eif5, Mrps23, Serp1, Rpl32, Serpinb9, Cxcl12, Adora3, Clic5, Ets1,
Ywhah, Nubp1, Plac8, Naaa, Clk4, Srsf5

Down-regulated or lower (294):
Abcb10, Abcb6, Abhd8, Abi1, Actr10, Akap17a, Akt2, Alad, Alas2, Alox15, Amfr, Ankrd10, Ankrd13c, Anp32e, Arf4, Arf5, Arhgap11a, Arl8b, Asic3, Atp2b1, Atp5f1a, Atp5mf, Baat, Bcas2, Bkgd,
Bnip3l, Bpgm, Brk1, Bzw2, C1h9orf40, C1qbp, Ca2, Carhsp1, Cblb, Ccl6, Ccna2, Cd74, Cdc50a, Cdca4, Cdca8, Cdk1, Cdkn2c, Cdr2, Ceacam9, Chchd3, Chmp5, Ciao2b, Cic, Cks2, Clcn1,
Clk3, Cln8, Clta, Cltc, Cndp1, Cops2, Cpeb4, Creg1, Cs, Ctbp1, Ctse, Cxhxorf38, Cxxc5, Dhrs11, Dhx38, Dnaja2, Dnajc9, Dohh, Dusp7, Dut, Dync1i2, Ece1, Eef1b2, Eif4e, Eif5b-ps1,
Emb, Erap1, Ewsr1, Fam117a, Fam120a, Fam174a, Fam76a, Fcmr, Fech, Fn3k, Fth1, Fundc1, Gadd45a, Gata1, Gclm, Gda, Ghdc, Gins1, Glrx3, Glul, Golga7, Gpcpd1, Gsta2, Guk1, Gypc,
H2ax, H2az2, Haus4, Hemgn, HIAT1, Hif1a, Hk1, Hmbs, Hmgb1, Hmgb2, Hmgn1, Hnrnpk, Hnrnpm, Hprt1, Hspe1, Hypk, Ifngr1, Ikzf5, Il18, Il2rb, Incenp, Irf7, Isca1, Jmjd1c, Katnbl1,
Kcnn4, Kdelr2, Kel, Khk, Kifc1, Krcc1, Lamtor2, Lcp1, Ldhal1, LOC120102456, Lsm5, Lyl1, Lyz2, Man1a1, Marchf6, Mcm5, Memo1, Mgp, Mier1, Minpp1, Mki67, Mknk1, Mkrn1, Mmp14, Mphosph8,
Mpp1, Mpst, Mrps5, Mta2, Mthfd2, Mtpn, Mxd4, Mybl2, Nap1l1, Ncapd2, Ndufa5, Ndufv2, Nedd4l, Nfe2, Ninj1, Nipsnap3a, Nme2, Nop10, Nup210, Nxt1, Oas1k, Orc6, Pabir1, Pacc1, Pacsin2,
Park7, Pcbp1, Pck2, Pcyt1a, Pip4k2a, Pon2, Ppp1cb, Ppp1r9b, Prc1, Prdx2, Prg2, Prph, Prps1, Prpsap2, Prr13, Psma4, Psma5, Psmb4, Ptpa, Ptpn6, Pts, Qki, Rab5if, Racgap1, Rai14,
Ran, Rapsn, Rbbp7, Rbis, Rbm3, Rec114, RGD1563521, RGD1564906, Rita1, Rnase4, Rnasek, Rnf10, Rnpc3, Rpia, Rpl13a, Rpl29, Rpl35a, Rps11, Rps17, Rps5, Rps7-ps20, Rps8, Rpsa, Rrp7a, Rsad2,
S100a9, Sdcbp, Selenof, Serbp1, Serpini2, Sf3b3, Sfpq, Shmt2, Slc30a9, Slc40a1, Slc7a12, Smap2, Smox, Snrnp27, Snrpb, Snrpel1, Snx3, Sod1, Son, Spon2, Spop, Srrm2, Stmn1, Stmp1, Stradb,
Tacc3, Tagln2, Tap1, Tardbp, Tceal8, Tcf19, Tcf7, Tcp1, Tcp11l2, Tfrc, Tlnrd1, Tmcc2, Tmem14c, Tmod1, Top1, Tpt1, Trnt1, Tsc22d4, Tubb4b, Uba2, Ubl3, Ucp2, Uqcrh, Urah, Urod,
Usp33, Usp7, Vamp4, Vdac2, Vdac3, Vdr, Vps51, Wbp1l, Wbp2, Wtap, Xpo7, Ybx1, Ybx3, Ypel4, Ywhae, Zc3h15-ps3, Zfand6, Zfp451, Zfp638
